# Nucleotide Hexim1 Cell-Specific Rna-Seq1 GSE68039 1

Organism: Homo sapiens
Source: Enrichr library RNAseq Automatic GEO Signatures Human
Set type: genes differentially expressed between conditions of a GEO RNA-seq study

Up-regulated or higher (250):
ABAT, ABHD8, AC002985.3, ACADS, ACAP1, ACY1, ADAT3, ADGRE1, ADGRL1, AL135787.1, APBB1, APOBEC3D, APOE, AQP3, ARAP3, ARHGEF3, ARHGEF40, ARL4C, ATG2A, ATP8B2, AZIN2, BCL7B, BOC, BORCS6, BTBD19,
C12orf57, CADM4, CAPN5, CCDC106, CCDC28B, CCDC85B, CCL2, CD151, CERCAM, CHD3, CHPF, CHST12, CIC, CKB, CNP, COA3, COL6A2, COL9A3, COPE, CORO1B, CREB3, CTSZ, CUL9, CXCL16, DDR1,
DGAT1, DGKQ, DHCR24, DNPH1, DPM3, DPP7, DYNLRB1, ECH1, EGFL7, EMILIN1, ESPN, ETFB, FAAP100, FADS1, FAM234A, FAM50A, FBXO27, FCMR, FGFR4, FIS1, FKBP8, FMO5, FUOM, FURIN, GALK1,
GALR1, GAMT, GDI1, GFAP, GFPT2, GIPR, GLI4, GLMP, GNAS, GPD1, GPR153, GPR55, GRN, GSDMD, GSN, GUSB, HEXIM2, HLA-A, HLA-C, HR, HS1BP3, IDH2, IDH3G, IFI35, IFITM3,
IGSF8, INPPL1, ITM2C, JMJD4, JMJD8, JUND, KCNJ4, KCNN4, KIF3C, KLF14, KLF4, KRT14, LAMTOR4, LCTL, LRRC4B, LRRC8A, LTBP4, LURAP1L, LY6E, LZTS1, LZTS2, MAGED1, MANBAL, MAP1LC3A, MED11,
MEIS3P1, MEIS3P2, MFAP2, MIA, MICALL1, MIER2, MIF, MISO1, MMP19, MPI, MRPL53, MT-CO1, MVB12A, MYO5C, NAXE, NDRG4, NDUFAF3, NFKB2, NOS3, NRSN2, NUCB1, OBSL1, OGFOD3, OLFML2A, OSBP2,
PAX8, PCDH1, PCDHB5, PCDHGC3, PCED1A, PCOLCE, PDIA5, PHLDA3, PIGQ, PIGT, PINK1, PIP5K1C, PLEKHA4, PLEKHF1, PLPP1, PLPPR2, PLXNB2, PNPLA6, PRDX2, PSMB10, PTOV1, PTPRS, RAB13, RAB3D, RASD1,
RASSF4, RCN3, REPS2, RETSAT, RHBDF1, RHBDL2, RHOU, RNF123, ROPN1L, RP11-514P8.6, RRAS, RUNDC1, RUSF1, SCAMP2, SCRN2, SEC14L2, SECTM1, SH3BGRL3, SHISA4, SIPA1, SLC12A7, SLC25A1, SLC25A11, SLC2A6, SLC46A1,
SLC4A2, SLC6A6, SLCO4A1, SMPD1, SOX10, STX4, SYNC, TBC1D16, TEAD2, TECPR2, THRA, TICAM2, TMC4, TMEM132A, TMEM184A, TMEM205, TMEM214, TMEM94, TNFSF9, TNRC18, TOM1, TRAFD1, TRPT1, TSPAN13, TSSK3,
TST, TTYH3, TUBG2, UBE2L6, UBXN6, UNC5B, VPS35L, VWA5A, WDR13, WDR83, XXBAC-BCX105D18.9, ZBTB17, ZBTB7B, ZFYVE1, ZFYVE19, ZMYM3, ZNF133, ZNF284, ZNF383, ZNF385A, ZNF512B, ZNF513, ZNF687, ZNF865, ZSWIM4

Down-regulated or lower (250):
AC009065.1, AC010970.2, AC083899.3, AC093616.4, AGPAT5, ALCAM, ANK2, APEX1, AQR, ARB2A, ASAP1, ASNS, ATCAY, ATP13A3, AZIN1, BMI1, BROX, BTF3L4, C11orf98, C1D, C2orf69, C5orf63, CDC27, CDH4, CDK3,
CDV3, CEP20, CEP83, CERK, CH17-53B9.2, CKS1BP3, CLIC2, CORO7-PAM16, CRCP, CTPS2, CUL5, CWC15, DDX10, DDX52, DLG1, DR1, DUXAP9, E2F3, EEF1A1P5, EEF1AKMT2, EIF2S3, EMC2, ENOX1, EPRS1, ERI2,
ESM1, ETF1, EXTL2, FAAP24, FAM153B, FAM86C2P, FASTKD2, FOXO3B, G2E3, GARS1, GAS2L3, GFOD1, GNB1L, GRPEL1, GTF2F2, GTF2IP2, GTF2IP20, GTF3C3, H1-1, H1-2, H2AC16, H2BC12L, H2BC14, H2BP1, H3C1,
HECTD1, HENMT1, HIGD1A, HOXD8, HSPA8, IGHVII-30-43, IMMP1L, IMPA1, INPP5A, KATNBL1, KCNAB3, KIAA1143, KLHL15, KLHL42, KRT18P59, L3MBTL2, LCMT2, LIAS, LLPH, LPAR1, MAP3K14, MCTS1, MDM4, MEMO1, METAP1,
MIS12, MORC2, MRPL50, MRPS17, MTHFD2, MTPAP, MTRNR2L1, MTRNR2L10, MTRNR2L11, MTRNR2L4, MTRNR2L6, MTRNR2L8, MZT1, NABP1, NARS1, NARS2, NEK7, NFYC, NIFK, NKRF, NLRP11, NMNAT1, NOC3L, NOL10, NOL8,
NPIPA1, NR2F2, NUDCD1, NUFIP2, NUP42, NUP98, OLA1, OR52D1, ORC5, OTUD6B, PARD6B, PCF11, PCK2, PCLO, PDE8A, PDGFA, PDS5A, PGAM1P5, PNO1, POT1, POU2F3, PPAT, PRDM13, PSAT1, PTMAP5,
PWWP2A, RAB32, RABGGTB, RANBP2, RANBP6, RASSF3, RBM14, RBMS1, REPS1, RHBDD1, RLIG1, RP11-206L10.8, RP11-686D22.7, RPS2P45, RSRC1, RTCA, RUMY1, RUMY2, RUMY3, RUMY4, SACS, SARS1, SBDSP1, SCAND2P, SDAD1,
SENP3-EIF4A1, SLC24A1, SLC38A1, SLC7A11, SMCHD1, SMG1P2, SMG1P7, SMURF2, SNRNP48, SOCS3, SOHLH2, SP4, SPAST, SRP9, SRSF10, SUPT4H1, TASOR2, TFCP2, TGS1, TMED7-TICAM2, TMEM209, TMEM267, TMOD3, TNFSF18, TNPO1,
TOMM70, TRAPPC2, TRIM59, TRMT10C, TRPA1, TXLNG, UFL1, URI1, VCPKMT, VMA21, VPS36, VTI1A, WDR12, WDR3, WDR36, WDR43, WDR89, WRN, WSB1, YRDC, ZACN, ZBTB12, ZBTB14, ZEB1, ZFR,
ZMYND11, ZNF107, ZNF121, ZNF134, ZNF141, ZNF254, ZNF263, ZNF268, ZNF286B, ZNF33B, ZNF35, ZNF431, ZNF486, ZNF544, ZNF558, ZNF561, ZNF621, ZNF644, ZNF669, ZNF675, ZNF721, ZNF770, ZNF780B, ZNF839, ZNF91

Study: GSE68039
